CPC013 MCF7 24H-bg fa 0953-10.0
Homo sapiens, Enrichr library LINCS L1000 Chem Pert

Set type: genes differentially expressed after treatment with a drug or compound
Resource: https://clue.io/

Up-regulated or higher (70):
CRBN, TADA3, CLN8, ABCA1, CCR9, ERLIN1, BATF, SH3BP5, CDHR1, CAV2, APOE, NR0B2, DSG2, HSPH1, SYNGR3, PAX4, CREBL2, GBX2, IL17RC, FOXC2, LYRM1, EIF4E2, HCN2, ALDOB, CD81,
INVS, HSPG2, ADH5, CLN3, LOX, UBQLN2, EDEM3, HEBP1, BUB1, CARHSP1, PLCE1, ZNF586, TBC1D1, AASS, CACNB2, GLI2, EIF1B, DICER1, NABP1, DUSP26, COL1A1, FAM149B1, CHD5, ATP2C1, HLF,
C6orf62, APEH, GPC1, PMM2, AK2, SMC1A, PTK2B, PKP3, IGHM, MELK, EPHA3, ACTG1, CDH10, HLTF, HSP90B1, BNC2, KLHL21, ARF6, HOXD11, RNF34

Down-regulated or lower (39):
- ACTB (actin beta)
- ALDH3B1 (aldehyde dehydrogenase 3 family member B1)
- ANGPT2 (angiopoietin 2)
- ANKRD2 (ankyrin repeat domain 2)
- APOE (apolipoprotein E)
- ARL3 (ARF like GTPase 3)
- ASB8 (ankyrin repeat and SOCS box containing 8)
- ASPN (asporin)
- ASS1 (argininosuccinate synthase 1)
- ATP2A3 (ATPase sarcoplasmic/endoplasmic reticulum Ca2+ transporting 3)
- ATP9A (ATPase phospholipid transporting 9A)
- BABAM2 (BRISC and BRCA1 A complex member 2)
- BLOC1S1 (biogenesis of lysosomal organelles complex 1 subunit 1)
- CAPN3 (calpain 3)
- CAPN9 (calpain 9)
- CAPNS1 (calpain small subunit 1)
- CAPRIN1 (cell cycle associated protein 1)
- CCDC33 (coiled-coil domain containing 33)
- CD27 (CD27 molecule)
- CD4 (CD4 molecule)
- CD80 (CD80 molecule)
- CNOT8 (CCR4-NOT transcription complex subunit 8)
- COL11A1 (collagen type XI alpha 1 chain)
- COLEC11 (collectin subfamily member 11)
- CTTN (cortactin)
- DEFB1 (defensin beta 1)
- DNAH3 (dynein axonemal heavy chain 3)
- FBLN2 (fibulin 2)
- FZR1 (fizzy and cell division cycle 20 related 1)
- GFI1B (growth factor independent 1B transcriptional repressor)
- HESX1 (HESX homeobox 1)
- LBR (lamin B receptor)
- MTCL1 (microtubule crosslinking factor 1)
- OXCT1 (3-oxoacid CoA-transferase 1)
- PDE4DIP (phosphodiesterase 4D interacting protein)
- RECK (reversion inducing cysteine rich protein with kazal motifs)
- TAOK2 (TAO kinase 2)
- TARBP1 (tRNA guanosine 2 -O-methyltransferase TARBP1)
- ZNF274 (zinc finger protein 274)
